Organism: Homo sapiens
Source: Enrichr library RNAseq Automatic GEO Signatures Human
Set type: genes differentially expressed between conditions of a GEO RNA-seq study

Up-regulated or higher (250):
SLC2A1, TRAPPC14, UBE2F-SCLY, GPRASP3, ZNF271P, SNTB1, RBM5, FKRP, ZNF124, BLOC1S6, USP32P2, POP5, GNMT, TBX19, TSPEAR, RPL41, CAMK1D, C19orf25, ZNF771, SRSF8, DISP1, ABCA17P, GEN1, EEF2K, C1orf162,
SETD6, MMS22L, SNX11, GJB7, FZD6, INPP1, AKAP5, AMBRA1, PRDM10, AC254944.1, SUCLA2P3, FYB2, LBHD1, ZNF326, ARID4B, MEOX1, TRAF5, INSL4, PEF1, FAM13B, GOLGA7B, GDF6, ACKR4, HSD17B3, ZFR,
VAV3, RBM10, MMRN2, MYRIP, AXIN2, PRELID1, RAD54L, H2BC26, NEUROG2, GON7, TMED5, KEAP1, SCML2, SYCE2, TSEN15P2, SLC12A3, TMEM267, MUTYH, DCPS, EYS, SRRM1P3, PDE7A, SCCPDH, AC068533.7, ZRANB3,
ZNG1F, ARMCX5, ABHD3, NR4A1, GPR75, ELF2, MYLK3, WARS2, CH17-385C13.2, UBXN2B, AGO3, FAIM, ZCWPW1, PABIR1, TEX14BP, PLEKHG4B, DDN, FGFR2, RP13-104F24.1, RP11-196G11.1, C9orf152, FOXN4, RIOX1, SDC2, HLX,
CDV3, VIT, TP53INP1, PIK3R3, MAGEA2B, CENPL, RP11-552F3.12, EPM2AIP1, HMGN3, GPR137, LNX1, STARD10, ACRBP, FBXW4P1, PRPF3, ZNF587B, HPD, ATF7IP, RP11-468E2.1, SMIM11B, CPNE7, CCDC74B, TPGS1, RPL7P21, GPHRB,
LGALS8, ARHGAP17, CACNB3, STK36, CTD-2339M3.1, SMAD7, NINL, TMEM87A, FJX1, NEURL4, RAB11FIP1, ZNF91, ZC3HC1, GAS1, CRYBG1, NLK, PABPC1L, RSL24D1, CPEB3, TENT5B, PPL, SLC7A11, GRIK5, ALPP, CNTROB,
RP11-211A18.2, NPY4R, CFAP206, DUSP10, DCAF4L2, PRAG1, TTPAL, SLC10A7, AC011043.1, OR2A20P, TNRC6C, HOXD4, MXD3, DIO2, CYBRD1, LSM1, IGDCC3, BTN3A3, HMGB2, AHRR, RALA, GUCY2EP, SSX6P, RP11-158N24.1, GALT,
IDSP1, OASL, SMG1P7, MAMDC2, PGBD2, NIBAN1, S100A1, MKRN2OS, PBX1, ZHX2, RPL12P1, POC5, PDHA1P1, DIS3L2, CCDC80, PISD, MED30, CCNE2, MYLIP, ARG1, GDAP1, RASSF9, RP11-308D16.2, KRT8P47, CRTAC1,
TOGARAM1, GAPDHP44, SAMD13, RP11-2C24.9, MTNAP1, MED26, PRKRA, KCNN4, NCOA5, SCN1A, FBXO43, GREB1L, LRP2BP, ZNF112, TRIM59, POMT1, PALM, ACTL8, POGLUT1, GORAB, TCF7L2, ZACN, ZBTB2, RP11-411B6.6, RENBP,
ZNF493, PI4KAP2, ARHGEF3, MRPL34, CH17-264B6.4, KLF2, ANKRD20A11P, WASHC2FP, PPDPFL, ITPK1, CFAP58, C21orf91, XRRA1, PPARGC1A, MEPCE, RP11-365F18.6, MIER1, AUTS2, RP11-124L9.1, PHF7, TRIM3, ZNF362, ALPG, PTCH1, KCTD1

Down-regulated or lower (250):
BMP6, CASP14, NCR3LG1, FAM86EP, PPFIA4, RP11-91P24.1, CAV3, PTPRJ, ANGEL1, GALNT2, NTHL1, AL365202.1, AGAP4, AMER2, THPO, PHKA1, KRT18P1, ITGA2, SEL1L3, ZNF530, TBC1D26, DRAM1, MMP19, CGA, OR2B2,
IDH1, HSDL1, EHHADH, ANXA3, GRIN1, RP5-849H19.2, LRRC37A6P, GARIN6, IFI16, RP11-206L10.8, EEF1A1P32, ARG2, RAET1L, EPS8, A4GALT, BMP2, RP11-568G11.4, STMN3, RP11-73M18.2, PAQR5, DES, NT5DC3, LRP8, SPDYE6, NFASC,
HSPA1L, ERLIN2, NNMT, HOXA6, GNAZ, LAMB3, GRAMD1B, SCML2P1, DNHD1, PLAC1, PTPRH, UBASH3B, RIMBP3C, RGS17, FBXO16, MCAM, BBS10, DMD, PTPRF, VWA5A, TNFRSF12A, RASA3, NBPF6, ARFGEF3, CTAGE4,
ADARB1, RP11-123C21.2, TBX3, COL13A1, RWDD2A, MME, MMP12, RP11-356C4.6, RP11-807C20.2, CREG2, PSD2, PITPNC1, BHLHE40, CEMIP, SCG2, MARCHF2, GPC5, TCIM, ANXA1, SLC16A6, KIAA0040, OPN3, MCF2L, HEG1, MOSPD2,
GLCE, GPR179, C1S, DNAH17, CUL4A, IL18, SEPTIN4, MICAL2, OSMR, INMT-MINDY4, CH17-264B6.3, RP11-78H18.2, BORCS5, TRABD2B, TM4SF1, LPL, TWIST2, BOD1P1, PHLDB2, ITGA3, SPOCK1, ITGB1, SLC37A1, INTS15, S100P,
CASP9, PBDC1, DUSP6, SLCO4A1, SLC31A2, PPP2R1B, OLR1, ETV5, CCN3, ICAM1, COL8A2, RHBDL1, CHD5, ACKR5, RP4-657E11.10, BEST3, ST3GAL1, RP11-51F16.8, C3, RPS4XP14, CH17-64J14.4, OXCT2, VASH1, MPZL2, ZHX1-C8orf76,
SERPINE2, MCTP2, BZW1, MEX3A, STX16-NPEPL1, SPRY4, ISCA2, TLR4, MFF, KLHL32, RP11-474D14.2, CH507-9B2.1, PHLDA1, NCAM2, VSIG8, HBP1, TASP1, RYR2, DNAH5, PSMC1P1, NME5, CASP4, TOX2, RP5-864K19.6, AL365181.1,
RP11-1070B7.1, NIPAL1, PPM1J, EMID1, GTF2IP23, MPI, LYPD1, RREB1, VDR, ABCC3, HK2, DUSP4, FAM86DP, CTH, AIF1L, THSD4, C1orf54, FANK1, BCAN, GRIA1, NAT1, CFAP263, CCR9, ADAP1, GCNT2,
NABP1, ELL2, TPRG1L, EPAS1, RUNX2, BANF1P3, MTCO3P39, ARSJ, TMEM221, PCDH1, MDP1, FRMD3, HMGB3P4, CCT7P1, WFDC1, RP11-668G10.2, KCNJ9, NRTN, RP11-574E24.3, RP11-163E9.1, PARVB, MPZL3, GNG3, ST3GAL5, AGTRAP,
PRAME, MICALL1, MATN1, EEF2KMT, ASPH, DMBX1, SLC2A3, RP11-302B13.5, PDLIM5, TVP23C-CDRT4, SOCS3, ARNT2, ANGPTL6, AMIGO3, AHNAK2, ANTXR1, ZNF587P1, CTD-2550O8.5, TNFSF4, LRRIQ3, FNDC7, SAXO4, LRIF1, CHST11, MGLL

Gene set: Specificity Sec Tat Employs GSE69021 1
Study: GSE69021
